# LJP006 HCC515 24H-canertinib-1.11

Organism: Homo sapiens
Source: Enrichr library LINCS L1000 Chem Pert
Set type: genes differentially expressed after treatment with a drug or compound
Resource: https://clue.io/

Up-regulated or higher (77):
A2M ACTA1 AKR1B1 ALDH1A1 ASCL1 ATP2A3 BHMT2 C1S C3 CAPN1 CAT CD24 CFB CKM CP CPNE3 CRYAB DAB2 DDC DDX17 DDX3Y DEFB1 DHCR24 ECHDC3 EFNA1
EIF1AY EIF2AK3 EPHX1 FGA FGB FGG FRZB FXYD2 GPX3 H1-2 HMGCS1 HMOX1 IFIT1 IGKV4-1 IRF9 JUP KCNJ16 KDM5D KRT19 KRT4 MB MUC1 MVP NEB NNMT
NUPR1 NXN PBX1 PHYH PIK3R3 PXDN RAB11FIP1 RARRES1 RETREG1 RNASE4 RNF128 RPS4Y1 S100A14 S100P SCD SCNN1A SEL1L3 SLC2A10 SPINT2 SSR4 TGM2 TNNT1 TOX3 TSPAN12 UCP2
VAV3 ZNF91

Down-regulated or lower (42):
CCND1, IFRD2, CDC42EP3, ITM2A, LUM, CD55, GAS1, STK10, COL1A1, IER3, IL13RA2, PHLDA1, XIST, ITGA6, TSPAN5, DUSP4, ANXA1, TNC, SORL1, LSM5, SPARC, TRIM2, COL3A1, AUTS2, LAMC2,
PPP3CA, NTRK2, MYBL1, VDR, LEF1, EIF1AX, SPRY2, PHLDA2, HES1, TMEM109, IFI16, CEMIP, CHN1, TWIST1, SERPINE2, KLF4, DUSP6
